Organism: Homo sapiens
Source: Harmonizome dataset Tahoe Therapeutics Tahoe 100M Perturbation Atlas
Set type: drug perturbation
Association: gene-drug perturbation associations by differential expression of gene following drug perturbation
Measurement: gene expression by RNA-seq

Increased expression (100):
AKAP12, PDE10A, TRIO, FNDC3B, KCNMA1, VCL, HDAC9, SOD2, COL6A3, FNIP1, TNS3, NAV2, GRIN2A, ABCA1, NDRG1, RUNX1, GBE1, PPARD, ETS1, LOXL2, MMP12, ELL2, FMNL2, NABP1, VEGFA,
MYOF, PCBP3, AGAP1, LRRFIP1, FLNB, COL8A1, ARFGEF3, EPAS1, SDK1, TANC2, MSN, FRMPD4, HIVEP2, FRMD4A, JMJD1C, SPSB1, FAM219A, ZHX2, PPFIBP1, IGFN1, INTS6, VMP1, GFPT2, ZSWIM6, NGLY1,
UBC, NOTCH2, DSCAM, CEP250, ZMIZ1, RNF24, HERC4, STAT3, DAB2, PFKFB3, MXI1, BCAR3, SDC4, CDCP1, ERRFI1, PHF3, RND3, FOXO3, TENT5A, PLIN2, IGFBP3, VCAN, MACF1, FERMT2, BACE2,
DST, PLOD2, CDK19, PALLD, PDLIM5, GOLGB1, TFPI, IL1RAP, TGM2, UBA6, KIRREL1, SLC4A7, IRAK2, SEPTIN9, CD109, SETD5, SFRP1, EGFR, OSMR, ABL2, LAMC1, LCOR, KLF7, SPAG9, RAI14

Decreased expression (100):
- VIM (vimentin)
- GAPDH (glyceraldehyde-3-phosphate dehydrogenase)
- TMSB10 (thymosin beta 10)
- HLA-B (major histocompatibility complex, class I, B)
- TPT1 (tumor protein, translationally-controlled 1)
- FN1 (fibronectin 1)
- IER3 (immediate early response 3)
- RPS6 (ribosomal protein S6)
- FTL (ferritin light chain)
- RPS24 (ribosomal protein S24)
- RPL23 (ribosomal protein L23)
- SERPINE1 (serpin family E member 1)
- HSPA5 (heat shock protein family A (Hsp70) member 5)
- PTMA (prothymosin alpha)
- RPL35A (ribosomal protein L35a)
- MT2A (metallothionein 2A)
- HSP90B1 (heat shock protein 90 beta family member 1)
- SPARC (secreted protein acidic and cysteine rich)
- ZFAND3 (zinc finger AN1-type containing 3)
- RPL36A (ribosomal protein L36a)
- RPLP0 (ribosomal protein lateral stalk subunit P0)
- RPS8 (ribosomal protein S8)
- RPLP1 (ribosomal protein lateral stalk subunit P1)
- RPL12 (ribosomal protein L12)
- RPLP2 (ribosomal protein lateral stalk subunit P2)
- PABPC1 (poly(A) binding protein cytoplasmic 1)
- PGK1 (phosphoglycerate kinase 1)
- RPS23 (ribosomal protein S23)
- EEF2 (eukaryotic translation elongation factor 2)
- RPL26 (ribosomal protein L26)
- ACTG1 (actin gamma 1)
- B2M (beta-2-microglobulin)
- NAP1L1 (nucleosome assembly protein 1 like 1)
- MARCKS (myristoylated alanine rich protein kinase C substrate)
- WSB1 (WD repeat and SOCS box containing 1)
- RPS4X (ribosomal protein S4 X-linked)
- HSP90AA1 (heat shock protein 90 alpha family class A member 1)
- ZNF292 (zinc finger protein 292)
- RPL19 (ribosomal protein L19)
- RPS19 (ribosomal protein S19)
- ANXA2 (annexin A2)
- RPL9 (ribosomal protein L9)
- EXT1 (exostosin glycosyltransferase 1)
- RPL11 (ribosomal protein L11)
- RPL37A (ribosomal protein L37a)
- BICC1 (BicC family RNA binding protein 1)
- RPS14 (ribosomal protein S14)
- TKT (transketolase)
- RPL32 (ribosomal protein L32)
- LOC112694756 (uncharaterized LOC112694756)
- TUBB (tubulin beta class I)
- HSP90AB1 (heat shock protein 90 alpha family class B member 1)
- RPS21 (ribosomal protein S21)
- ERO1A (endoplasmic reticulum oxidoreductase 1 alpha)
- RPL7 (ribosomal protein L7)
- TXNRD1 (thioredoxin reductase 1)
- RPS3 (ribosomal protein S3)
- HSPD1 (heat shock protein family D (Hsp60) member 1)
- KDM3A (lysine demethylase 3A)
- GNAS (GNAS complex locus)
- CALR (calreticulin)
- RPS12 (ribosomal protein S12)
- HNRNPU (heterogeneous nuclear ribonucleoprotein U)
- FTH1 (ferritin heavy chain 1)
- YWHAZ (tyrosine 3-monooxygenase/tryptophan 5-monooxygenase activation protein zeta)
- POTEF (POTE ankyrin domain family member F)
- IFIT2 (interferon induced protein with tetratricopeptide repeats 2)
- NUCKS1 (nuclear casein kinase and cyclin dependent kinase substrate 1)
- EIF1 (eukaryotic translation initiation factor 1)
- DEK (DEK proto-oncogene)
- SEPTIN7 (septin 7)
- TMEM123 (transmembrane protein 123)
- ZMYND8 (zinc finger MYND-type containing 8)
- RPL36 (ribosomal protein L36)
- IFITM3 (interferon induced transmembrane protein 3)
- RBM39 (RNA binding motif protein 39)
- TMSB4X (thymosin beta 4 X-linked)
- YBX1 (Y-box binding protein 1)
- RPL35 (ribosomal protein L35)
- HSPA9 (heat shock protein family A (Hsp70) member 9)
- RPS25 (ribosomal protein S25)
- RPL7A (ribosomal protein L7a)
- GARS1 (glycyl-tRNA synthetase 1)
- MATR3 (matrin 3)
- IFIT3 (interferon induced protein with tetratricopeptide repeats 3)
- PNRC1 (proline rich nuclear receptor coactivator 1)
- RPL28 (ribosomal protein L28)
- QKI (QKI, KH domain containing RNA binding)
- RPL34 (ribosomal protein L34)
- HNRNPA2B1 (heterogeneous nuclear ribonucleoprotein A2/B1)
- PSMA7 (proteasome 20S subunit alpha 7)
- PARP14 (poly(ADP-ribose) polymerase family member 14)
- FAM162A (family with sequence similarity 162 member A)
- RPS16 (ribosomal protein S16)
- PRKDC (protein kinase, DNA-activated, catalytic subunit)
- RPL31 (ribosomal protein L31)
- ZNFX1 (zinc finger NFX1-type containing 1)
- RPL5 (ribosomal protein L5)
- HMGA1 (high mobility group AT-hook 1)
- HNRNPH1 (heterogeneous nuclear ribonucleoprotein H1)

Set: Fulvestrant_SNU-423
Fulvestrant perturbation in SNU-423 cell line (Tahoe Therapeutics)
